CRCGN008_HEPG2_24H:D24
Homo sapiens, Harmonizome dataset Carcinogenome Chemical Perturbation Carcinogenicity Signatures

citral 1.27 um perturbation at 24 h in HEPG2 (Carcinogenome)

Set type: small molecule perturbation
Association: gene-small molecule perturbation associations by differential expression of gene following small molecule perturbation
Measurement: gene expression by L1000 assay

Increased expression (41):
- C2CD2 (C2 calcium dependent domain containing 2)
- NOL3 (nucleolar protein 3)
- MLLT11 (MLLT11 transcription factor 7 cofactor)
- ATP11B (ATPase phospholipid transporting 11B (putative))
- PPARG (peroxisome proliferator activated receptor gamma)
- INPP4B (inositol polyphosphate-4-phosphatase type II B)
- E2F2 (E2F transcription factor 2)
- CBR3 (carbonyl reductase 3)
- SNAP25 (synaptosome associated protein 25)
- CHN1 (chimerin 1)
- GSTZ1 (glutathione S-transferase zeta 1)
- RRS1 (regulator of ribosome synthesis 1)
- TESK1 (testis associated actin remodelling kinase 1)
- CYCS (cytochrome c, somatic)
- PSMG1 (proteasome assembly chaperone 1)
- TBP (TATA-box binding protein)
- RFNG (RFNG O-fucosylpeptide 3-beta-N-acetylglucosaminyltransferase)
- DDX42 (DEAD-box helicase 42)
- SRC (SRC proto-oncogene, non-receptor tyrosine kinase)
- CEP57 (centrosomal protein 57)
- STK10 (serine/threonine kinase 10)
- AXIN1 (axin 1)
- CCNF (cyclin F)
- ADAT1 (adenosine deaminase tRNA specific 1)
- HSF4 (heat shock transcription factor 4)
- LPAR2 (lysophosphatidic acid receptor 2)
- EPHA3 (EPH receptor A3)
- NPHS1 (NPHS1 adhesion molecule, nephrin)
- YIF1B (Yip1 interacting factor homolog B, membrane trafficking protein)
- LFNG (LFNG O-fucosylpeptide 3-beta-N-acetylglucosaminyltransferase)
- TIAM1 (TIAM Rac1 associated GEF 1)
- HSD17B1 (hydroxysteroid 17-beta dehydrogenase 1)
- MGAM (maltase-glucoamylase)
- FAM110D (family with sequence similarity 110 member D)
- TAOK3 (TAO kinase 3)
- JADE2 (jade family PHD finger 2)
- PDLIM3 (PDZ and LIM domain 3)
- TCF15 (transcription factor 15)
- SOX12 (SRY-box transcription factor 12)
- PMS2 (PMS1 homolog 2, mismatch repair system component)
- PRLH (prolactin releasing hormone)

Decreased expression (38):
HAT1, CNDP2, HERPUD1, ITFG1, LDHD, CASP7, POLR2I, IARS2, HLA-DMA, DNAJA3, RFC2, HEATR1, CCNB1, CCP110, HSPA8, CAPNS1, OXA1L, RNF167, SLC35F2, CHIC2, TBCB, SNX11, COX6B1, FBXL12, LRPAP1,
CX3CR1, ZNF146, TXNDC9, ACADS, RBM42, TNFSF12-TNFSF13, SLC25A12, LNPEP, ANKH, ASL, PSENEN, MGRN1, CYB5R1
